Organism: Homo sapiens
Source: Enrichr library LINCS L1000 Chem Pert Consensus Sigs
Set type: genes differentially expressed after treatment with a drug or compound
Resource: https://maayanlab.cloud/sigcom-lincs/#/Download

Up-regulated or higher (246):
CAMK2N1, CDH6, GSTT1, CBR4, ATP6V1D, HOXB7, TIMM17B, MAP2K4, FABP5, FABP7, CHEK2, LSM2, SCEL, TUBA1A, PCDH9, COPS5, PRP4K, GULP1, AQP3, HOPX, TXNDC9, IL1RN, TCL1A, TMEM45A, GZMA,
VLDLR, ECI2, GOLGA8H, OSBPL8, CHI3L2, TMC6, GZMH, GALNT14, PHF11, MMP11, THBS2, LUM, NRIP1, ELOVL2, RBM26, KRT15, ELK3, SCUBE2, COPS7A, NRIP3, CD247, RHOH, CD3E, NKG7, KRT6A,
EHD3, DHRS2, COL5A2, CCNG2, SNX10, IKBKE, VCAM1, ADA, SERPINF1, MTERF3, TRAF5, ERBB2, HILPDA, COMMD8, ANKRD10, GJA1, CDO1, IFI16, APOD, NARF, KLK13, BTBD3, CNPY3, TBCB, TBC1D9,
SLC7A1, CP, SERPINB6, GREB1, PRAME, SPON2, SUCLA2, LYRM4, FAP, FKBP11, SPRR1A, CTSK, CASD1, SCGB2A2, SPRR1B, ALOX5, CCL5, FAM234B, JCHAIN, STAP1, SNX7, KRT7, CHAC1, SERPINB3, TWF1,
FARP1, RHCG, USP3, LRRFIP1, RCBTB1, PLEKHJ1, IGFBP1, FCMR, NRN1, USP21, VPREB3, S100A7, KIAA0753, BMI1, PLA2G2A, ALDH1A3, LPP, GNLY, IFITM1, CD52, PDGFRL, OXR1, RAD23B, HLA-DQA1, PAMR1,
ADGRG6, ARID4B, KRT14, TMPRSS11D, SOD2, CEACAM7, CLGN, CA12, NAGK, ATP2B4, MCOLN1, BET1, PRF1, MICU2, ACTR3, ERGIC2, EIF5B, SPG11, ADM, CAPRIN2, ACTG2, LPAR1, THY1, PLTP, HPGD,
RUFY3, REXO2, LCK, CYTH4, TUBB2B, STK39, AUH, METRN, SPINK2, MPZL2, AEBP1, SRPX2, HOXA5, AMIGO2, RAB29, SERPINB9, KLRK1, RPS4Y1, SCGB1D2, PSMA4, TMPRSS11E, PPP1CC, ADD2, GAL, CLCA4,
PLPP2, TCF4, COL15A1, ZNF43, TOP2A, GNAS, TPD52L2, DZANK1, MARCKSL1, TAGLN, VWA8, BAALC, KRT13, SERPINB2, C3, E2F5, OPN3, TSPAN13, FBLN1, HPF1, C1S, TMEM165, MREG, UPK1B, TFPI2,
TNC, VPS4B, TPD52, DNM1L, ANKRD28, NVL, HDAC9, PI3, BACH2, KRT17, CD200, ELOVL5, FAM3C, CCNA1, GBP2, TIA1, RNF167, PTN, PSD3, PRKAR2B, LEF1, PLEKHA5, BANK1, ARL6IP5, GABBR1,
LXN, FGB, SERPINB4, WDR7, ATXN10, SERHL2, SPRR3, ALG6, SOBP, RCN2, PSCA, PRKACB, PDIA6, ABHD3, COL3A1, FSD1, NR2F6, A2M, NID2, NPAS2, SPARCL1

Down-regulated or lower (250):
ABCG2, ABHD4, ACE2, ACOX2, ACSL1, ADGRF5, ADIRF, AHR, AK4, AKR1C1, AKR1C2, AKR1C3, ALDH1A1, ALDOA, ALDOB, ANPEP, ANXA3, AOPEP, APOLD1, AQP1, ARG1, ASCL1, ATP10B, ATP1A1, ATP5PD,
ATP6V0B, AZGP1, AZU1, BEX1, BEX3, BMP2, BPI, BTG1, BTG3, C3AR1, C5AR1, CA2, CAB39, CALCRL, CALM3, CALML4, CAVIN1, CCND2, CDC42EP3, CDHR5, CDK6, CDKN1A, CDR2L, CEACAM6, CEACAM8,
CEMIP, CENPB, CES1, CFD, CKB, CLC, CLDN5, CLEC11A, CLIC5, CLU, COL17A1, COL4A2, COL8A1, COL9A3, COX7B, CPA3, CRISP3, CST3, CTSG, CYBRD1, CYP1B1, DAAM2, DAP, DEFA4, DEFA5,
DES, DHCR24, DHCR7, DKK3, DLX2, DMBT1, DMXL2, DOK5, DPEP1, EFNB2, EIF4G1, ELANE, ELN, EMP3, ENC1, EPAS1, EPB41L4B, EPCAM, EPHA3, EPHX1, EPX, ETS2, EXPH5, F2RL1, F8,
FAM107A, FERMT2, FGF13, FHL1, FLNA, FOLR1, FOXF1, FSCN1, GAB2, GABRE, GALNT10, GAS6, GASK1B, GATA6, GFPT1, GNA11, GNAQ, GPI, GRAMD1B, GSN, GSTA1, HBEGF, HDLBP, HEPH, HIPK3,
HMOX1, HPCAL1, HSD11B2, HSPA4L, ID1, IFI27, IFI44L, IGFBP2, IL17RB, ITGA6, ITGBL1, IVNS1ABP, JAG1, KCTD12, KCTD5, KDELR1, KLF9, LAPTM4B, LDOC1, LGALS4, LMCD1, LRP5, LSM5, LTBP1, MAFB,
MGAM, MMP9, MPO, MS4A3, MSLN, MT1E, MT1F, MT1G, MT1H, MT1HL1, MT1M, MT1X, MT2A, MYB, MYO1B, NACC2, NEBL, NINJ2, NPDC1, NQO1, OLFM4, ORM1, OXCT1, PCK1, PDE2A,
PDGFC, PDXDC1, PDZD2, PDZD8, PENK, PER1, PER2, PER3, PFKFB3, PID1, PIR, PLCB3, PRELP, PRG2, PRTN3, PTPRN2, RAB11FIP1, RAB32, REG3A, RETN, RNASE1, RNASE2, RNASE3, RPS6KA2, S100A11,
S100P, SAT1, SCARB2, SCGB1A1, SELENBP1, SERPINA1, SH3BP4, SLC12A2, SLC1A3, SLC22A4, SLC24A3, SLC25A5, SLC31A2, SLC39A8, SLC5A1, SLC67A1, SLC75A1, SLC7A11, SLC7A7, SMAD6, SMTN, SORBS2, SORBS3, SOX9, SSR4,
SST, STC1, STK38L, SULT1A1, SULT1A2, TCN1, TENT5A, TEX10, TGFB1, TGFBR2, TIMP2, TIMP3, TLR4, TM4SF1, TMEM164, TNNT1, TNS1, TSPAN8, UBE2S, USP12, VASP, VWF, YAP1, ZBTB16, ZYX

Gene list: RAN-30
